Organism: Homo sapiens
Source: Harmonizome dataset Tahoe Therapeutics Tahoe 100M Perturbation Atlas
Set type: drug perturbation
Association: gene-drug perturbation associations by differential expression of gene following drug perturbation
Measurement: gene expression by RNA-seq

Increased expression (100):
- NFAT5 (nuclear factor of activated T cells 5)
- LUZP1 (leucine zipper protein 1)
- VCL (vinculin)
- EMP1 (epithelial membrane protein 1)
- HSD17B2 (hydroxysteroid 17-beta dehydrogenase 2)
- NEK7 (NIMA related kinase 7)
- DUSP6 (dual specificity phosphatase 6)
- AMOTL1 (angiomotin like 1)
- BCL2L1 (BCL2 like 1)
- SMAD3 (SMAD family member 3)
- MICAL2 (microtubule associated monooxygenase, calponin and LIM domain containing 2)
- ITGA3 (integrin subunit alpha 3)
- PALM2AKAP2 (PALM2 and AKAP2 fusion)
- TBC1D8 (TBC1 domain family member 8)
- LAMC2 (laminin subunit gamma 2)
- RALY (RALY heterogeneous nuclear ribonucleoprotein)
- RIGI (RNA sensor RIG-I)
- IQCJ-SCHIP1 (IQCJ-SCHIP1 readthrough)
- SGMS2 (sphingomyelin synthase 2)
- ASPH (aspartate beta-hydroxylase)
- SLC4A7 (solute carrier family 4 member 7)
- FOXP1 (forkhead box P1)
- ARHGAP29 (Rho GTPase activating protein 29)
- PITPNB (phosphatidylinositol transfer protein beta)
- ACTR3 (actin related protein 3)
- GNAI3 (G protein subunit alpha i3)
- CDC42BPA (CDC42 binding protein kinase alpha)
- CAPRIN2 (caprin family member 2)
- TBL1XR1 (TBL1X/Y related 1)
- CLIC4 (CLIC family member 4)
- PDLIM5 (PDZ and LIM domain 5)
- VMP1 (vacuole membrane protein 1)
- RABGEF1 (RAB guanine nucleotide exchange factor 1)
- KIAA0040 (KIAA0040)
- SMURF2 (SMAD specific E3 ubiquitin protein ligase 2)
- RRAS2 (RAS related 2)
- SPIDR (scaffold protein involved in DNA repair)
- SYNJ2 (synaptojanin 2)
- MBD5 (methyl-CpG binding domain protein 5)
- EHD4 (EH domain containing 4)
- PICALM (phosphatidylinositol binding clathrin assembly protein)
- WEE1 (WEE1 G2 checkpoint kinase)
- DOCK5 (dedicator of cytokinesis 5)
- TXNRD1 (thioredoxin reductase 1)
- GPATCH2L (G-patch domain containing 2 like)
- RAP1B (RAP1B, member of RAS oncogene family)
- CTBP2 (C-terminal binding protein 2)
- RB1 (RB transcriptional corepressor 1)
- EGR1 (early growth response 1)
- ARHGAP23 (Rho GTPase activating protein 23)
- RIN2 (Ras and Rab interactor 2)
- ANXA2 (annexin A2)
- BMPR2 (bone morphogenetic protein receptor type 2)
- NRG1 (neuregulin 1)
- ATAD2 (ATPase family AAA domain containing 2)
- ANXA1 (annexin A1)
- SMURF1 (SMAD specific E3 ubiquitin protein ligase 1)
- ASXL1 (ASXL transcriptional regulator 1)
- SETX (senataxin)
- BCKDHB (branched chain keto acid dehydrogenase E1 subunit beta)
- ERRFI1 (ERBB receptor feedback inhibitor 1)
- PLOD2 (procollagen-lysine,2-oxoglutarate 5-dioxygenase 2)
- ACER3 (alkaline ceramidase 3)
- ATP2B4 (ATPase plasma membrane Ca2+ transporting 4)
- LAMC1 (laminin subunit gamma 1)
- NHS (NHS actin remodeling regulator)
- NUMB (NUMB endocytic adaptor protein)
- RCOR1 (REST corepressor 1)
- ZSWIM4 (zinc finger SWIM-type containing 4)
- SOX13 (SRY-box transcription factor 13)
- EFCAB13 (EF-hand calcium binding domain 13)
- RNF220 (ring finger protein 220)
- KPNA4 (karyopherin subunit alpha 4)
- ITGA2 (integrin subunit alpha 2)
- COPB1 (coat protein complex I subunit beta 1)
- SLIT2 (slit guidance ligand 2)
- INVS (inversin)
- RLIM (ring finger protein, LIM domain interacting)
- WAC (WW domain containing adaptor with coiled-coil)
- DCUN1D3 (defective in cullin neddylation 1 domain containing 3)
- FBXW7 (F-box and WD repeat domain containing 7)
- MAP4K4 (mitogen-activated protein kinase kinase kinase kinase 4)
- GATAD2A (GATA zinc finger domain containing 2A)
- MECOM (MDS1 and EVI1 complex locus)
- RUNX1 (RUNX family transcription factor 1)
- PLK2 (polo like kinase 2)
- METTL15 (methyltransferase 15, mitochondrial 12S rRNA N4-cytidine)
- PPP1R12A (protein phosphatase 1 regulatory subunit 12A)
- RAD21 (RAD21 cohesin complex component)
- CSNK1G1 (casein kinase 1 gamma 1)
- AFAP1L2 (actin filament associated protein 1 like 2)
- MAPKAPK2 (MAPK activated protein kinase 2)
- TUT7 (terminal uridylyl transferase 7)
- ITGB1 (integrin subunit beta 1)
- MLF1 (myeloid leukemia factor 1)
- PDGFA (platelet derived growth factor subunit A)
- FOSB (FosB proto-oncogene, AP-1 transcription factor subunit)
- CRY1 (cryptochrome circadian regulator 1)
- RBMS2 (RNA binding motif single stranded interacting protein 2)
- ARL8B (ARF like GTPase 8B)

Decreased expression (100):
TIMP3, B2M, GAPDH, CD55, RPS6, RPS21, HLA-B, MT2A, PTMA, MTSS1, NDRG1, TMSB10, CLU, TPT1, RPS8, RPLP2, RPS13, RPL11, TMSB4X, FTH1, SULF1, RPL37, RPS19, GNAS, RPL23,
POTEF, S100A10, RPS24, IFITM1, IFITM3, RPS25, KIAA1217, RPLP1, PDE4D, RPL35A, RPL34, KCNMA1, RPL8, PGK1, RPS3, PSD3, LMO7, PRRC2C, S100A9, HERC4, STC1, RPL31, PPDPF, TXNIP, RPL19,
ZMYND8, IGF2, TSC22D1, SH3BGRL3, LDHA, RICTOR, RPL12, FTL, RPL37A, LMNA, IFI44L, RPL26, TGM2, EXT1, IL1RAPL1, MDK, S100A6, HSPG2, SULF2, LOC112694756, RPS29, SLC35F3, ETS2, GOLGA4, RPS12,
RPL36A, RPL5, RPS23, RPS14, IFI6, KCNK1, ERO1A, WASF2, HLA-E, S100A11, SFTPA2, MT1X, IFI27, PSMA7, CSTB, S100A2, HM13, RPL35, PLEC, MYOF, RACK1, RPL36, NCOR2, YWHAB, CEMIP

Gene set: Busulfan_Hs 766T
Busulfan perturbation in Hs 766T cell line (Tahoe Therapeutics)
